CRCGN008_HEPG2_24H:M02
Homo sapiens, Harmonizome dataset Carcinogenome Chemical Perturbation Carcinogenicity Signatures

2,4-diaminotoluene 19.6 um perturbation at 24 h in HEPG2 (Carcinogenome)

Set type: small molecule perturbation
Association: gene-small molecule perturbation associations by differential expression of gene following small molecule perturbation
Measurement: gene expression by L1000 assay

Increased expression (44):
- LOC122526780 (uncharacterized LOC122526780)
- KLHL21 (kelch like family member 21)
- NOTCH1 (notch receptor 1)
- STK10 (serine/threonine kinase 10)
- AMDHD2 (amidohydrolase domain containing 2)
- NUDT9 (nudix hydrolase 9)
- LSR (lipolysis stimulated lipoprotein receptor)
- BACE2 (beta-secretase 2)
- UBQLN2 (ubiquilin 2)
- ARL4C (ARF like GTPase 4C)
- CCNA1 (cyclin A1)
- ABHD6 (abhydrolase domain containing 6, acylglycerol lipase)
- DNMT3A (DNA methyltransferase 3 alpha)
- GNAI1 (G protein subunit alpha i1)
- CYCS (cytochrome c, somatic)
- APBB2 (amyloid beta precursor protein binding family B member 2)
- RRS1 (regulator of ribosome synthesis 1)
- NMU (neuromedin U)
- METRN (meteorin, glial cell differentiation regulator)
- CHN1 (chimerin 1)
- KIF20A (kinesin family member 20A)
- GPATCH8 (G-patch domain containing 8)
- PARP2 (poly(ADP-ribose) polymerase 2)
- SRC (SRC proto-oncogene, non-receptor tyrosine kinase)
- NFATC4 (nuclear factor of activated T cells 4)
- SIRT3 (sirtuin 3)
- NSDHL (NAD(P) dependent 3-beta-hydroxysteroid dehydrogenase NSDHL)
- VAT1 (vesicle amine transport 1)
- LPAR2 (lysophosphatidic acid receptor 2)
- ALG9 (ALG9 alpha-1,2-mannosyltransferase)
- ZBTB7C (zinc finger and BTB domain containing 7C)
- APBA3 (amyloid beta precursor protein binding family A member 3)
- SAP30L (SAP30 like)
- HMOX1 (heme oxygenase 1)
- ACAD8 (acyl-CoA dehydrogenase family member 8)
- NDC1 (NDC1 transmembrane nucleoporin)
- MTOR (mechanistic target of rapamycin kinase)
- GNA15 (G protein subunit alpha 15)
- PAF1 (PAF1 component of Paf1/RNA polymerase II complex)
- NAALAD2 (N-acetylated alpha-linked acidic dipeptidase 2)
- ADGRB2 (adhesion G protein-coupled receptor B2)
- SDHD (succinate dehydrogenase complex subunit D)
- HOXA1 (homeobox A1)
- TYK2 (tyrosine kinase 2)

Decreased expression (34):
TARBP1, CPSF4, HERPUD1, ZNF586, C5, CDKN1B, HSD17B11, SCAND1, PCNA, TIMM9, ZMIZ1, DHRS7, TM9SF3, C2CD5, MAPK13, ST6GALNAC2, RNF167, ZNF134, SPAG4, MYNN, DDX43, PECR, PLBD1, ZNF274, FUT8,
CXCL2, SLC29A3, CLCC1, CTNNAL1, PIM2, RAMP3, HHEX, CAMTA1, IST1
